Organism: Rattus norvegicus
Source: Enrichr library DrugMatrix
Set type: genes differentially expressed in rat or human cells and tissues after a compound
Resource: https://ntp.niehs.nih.gov/drugmatrix/

Up-regulated or higher (328):
Gstt3, Abcb11, Pgam1, Cyp1a2, Xirp1, Ubl3, Sult2a1, Sdcbp, Ltap1, Cib2, SULT1C1, Cfap20, Yars1, Asic3, Tcp1, Pnpla2, Polr2f, Tbca, Rack1, Mfn2, Decr1, Bex3, Pdlim1, Copa, Smad5,
Rps3a, Rnasek, Golga7, Alas1, Adh1c, Krcc1, Cib1, Abcd3, Ephx2, Acaa2, Ufsp2, Prdx4, Tmem248, Bud23, Cox5a, Nudc, Enpep, Gstm1, Crot, Dynll1, Nudt7, Rrp7a, Tmed2, Selenow, Pdk4,
Sert1, Ppcs, Cdh1, Phlda3, Fbxw5, Brk1, Atp5f1c, Hspe1, Grn, Cdv3l1, Tmem14c, Rnf10, Pum3, Mfsd2a, Ibsp, Psma2, Mat1a, Smpd1, Rab11a, Psmd4, Ubqln1, Psmb3, Tubb4b, Btbd1, Pgap6,
Tsku, Adtrp, Ebpl, Glod5, Eif2s1, Esd, Pabir1, Taldo1, Alb, Timm8a1, Eef1b2, Pgrmc2, Rai14, Shfl, Mrfap1, Cyp3a18, Tsen34, C1qbp, Bkgd, Calm3, Ghdc, Slc25a30, St3gal6, Pmpca, Cd74,
Zfand6, Cert1, G0s2, Ciao2b, Sult1a1, Acsl4, Selenof, Cops6, Sod1, Msrb1, Ttc13, Cdc50a, Cycs, Actr10, Eif5b-ps1, Cyb5a, Nomo1, Uqcrh, Prps1, Acadl, Txn1, Ehhadh, Ndfip1, Psma5, Ldha,
Psmc2, Gsta2, Rpsa, Cyp3a23-3a1, Mpst, Acat1, Zfp354a, C8b, C13h1orf115, Mdh2, Cisd3, Psmb7, Pemt, Rheb, Mrps12, Plin3, Ndufb7, Mgmt, Mrpl42, Faap24, Vmp1, Mat2b, Tm4sf4, Popdc2, Vps51,
Hmgn3, Polr2i, Sephs2, Capn15, Anp32a, Akap4, Insig2, Avpr1a, Hadh, Akr7a3, Ndufs7, Myadm, Psma6, Nme3, Cr1l, Cisd1, Tm9sf2, Mrnip, Ndufb5, Aldh3a2, Prelid1, Cuta, Med25, Ugt2b15, Lypla2,
Ube2b, Afg3l2, Fth1, Zeb1, Aig1, Rbm25l1, Gspt1, Sec11a, Usp14, Sub1, Cept1, Ephx1, Psmd6, Mgat3, Nme2, Tceal9, Apoe, Gabarap, Arf4, Acy1, Ccdc22, Camk2n1, Fabp1, Gnb1, Tmem97,
C1galt1c1, Nedd8, Hdip1, Hmgn1, Itpa, Ndufs2, Emc3, Hadhb, Glrx3, Mrps7, Tmed9, Ap2m1, Ergic1, Btf3, Wdr83os, Txndc12, Gc, Tmed7, Akr1c14, Pon2, Fabp7, Psma4, Hp, Rbbp7, Aadat,
Ppa1, Pxmp4, Timm23, Mbd3, Rps8, Vdac3, Pitpnb, Ccng1, Tacr1, Adss2, Hprt1, Banf1, Mrps35, Ybx3, Jagn1, Ldhal1, Acox1, Itih3, Rnps1, Pon1, Pah, Rnase4, LOC120102456, Perp, Snx3,
Fam98a, Bckdhb, Srm, Urod, Ran, C3, Rab5if, Shmt2, Ptpa, Hrg, Katnbl1, Fahd2a, Ndufa3, Ola1, Gstp1, Acaa1b, Arl8b, Hnrnpk, Tmem147, Gars1, Hmga2, Rps19, Kmt2b, Myd88, Fcgrt,
Dapk1, Tprg1l, Nptxr, Pttg1ip, Eif2s2, Rpl6, Mtarc2, Mrpl41, Atp6v0e2, Hacl1, Kdelr2, Atp6v1a, Cyp2c22, Guk1, Wsb2, Pacc1, Snrpb, Rps20, Cfl1, Araf, Mif, Tgoln2, Hspa8, Rab6a, Ndufb10,
Adra1b, Rpl23, Pex11a, Pld2, Mrps5, Crat, Havcr1, Rnf130, Zwint, Ube2f, Rbm8a, Icam1, Atp5mc3, Fetub, Reep6, Cstb, Bpnt1, Kcna2, Cyp2c6, Wfdc2, Sar1b, Immt, Tln2, RGD1564906, Gadd45a,
Lsr, Etfb, Osbpl9

Down-regulated or lower (272):
A2m, Abca8a, Abcc2, Abcc6, Abhd14b, Acad8, Acly, Acp3, Adhfe1, Adi1, Adipor2, Ahcy, Ak3, Akr1a1, Akr1d1, Aldh6a1, Amacr, Ammecr1l, Anapc11, Ang, Aox1, Apcs, Apoa1, Apoa2, Apoa5,
Apoc1, Asgr2, Atp5mc1, Atp5mc2, Atp5mf, Azgp1, Baat, Bola1, Bsg, C1qa, C1qb, C1s, C4bpa, C4bpb, C5l1, C9, Ca5a, Cavin3, Cbr4, Ccl6, Ccs, Cd302, Cdc42, Cdo1, Cela1,
Ces1c, Cfi, Churc1, Cideb, Cldn3, Clk4, Cmpk1, Col18a1, Comt, Cops4, Cops9, Cox7b, Cp, Cpb2, Cpq, Cpt1a, Csad, Cth, Ctsc, Cxcl1, Cxcl12, Cxxc5, Cyp2a2, Cyp2c11, Cyp2e1,
Cyp4f6, Cyp51, Cyp7a1, Dcxr, Ddx6, Depp1, Dhtkd1, Dio1, Dmgdh, Dnase1l3, Uox, Dusp3, Ebp, Echdc2, Echs1, Egfr, Eif5, Enpp2, F5, Fads1, Fads2, Fah, Farsb, Fasn, Fcna,
Fgb, Fmo1, Fmo3, Fmo5, Ftcd, Furin, G6pc1, Gamt, Gbe1, Gcgr, Gch1, Gckr, Gdi2, Gemin6, Gjb1, Glyatl2, Gnmt, Grhpr, Gsta3, Gucy1b2, Hao2, Hhex, Hibadh, Hoga1, Hpn,
Hsd17b2, Hsd17b6, HSD3B, Hsd3b7, Hspa5, Hspb3, Idi1, Inpp5d, Itih4, Kat2b, Khk, Pnp, Klkb1, Kmo, Kynu, Lamtor2, Lamtor4, Lcat, Lhpp, Lipc, LOC120101643, LOC679725, Lypla1, Map2k5, Masp2,
Mbl1, Mcee, Mgat4b, Mgst1, Mpc1, Mrpl16, Mtarc1, Mvk, Ndufb8, Nfatc4, Nfe2l2, Nit1, Nit2, Nlgn2, Nr1h3, Nsdhl, Nt5e, Nupr1, Orm1, Osgin1, Otc, Papss2, Pbld1, Pccb, Pdia4,
Pdk1, Peli1, Pgls, Pgrmc1, Pigr, Plbd2, Plg, Plpp3, Pnrc1, Pc, Pole4, Polg2, Ppp1r3c, Prdx1, Prkd3, Proc, Prodh2, Psmb4, Ptgr1, Pts, Pxmp2, Pyroxd2, Qprt, Rarres2, Rbm39,
Rbp1, Rcl1, Retsat, RGD1565157, RGD1565889, Rida, Rnls, Rpl10, Rpl10a, Rpl12, Rpl35a, Rpl39, Rps10, Rps15, Rps17, Rps6, RT1-Da, Samm50, Sc5d, Scp2, Sdc2, Sdhb, Sec22b, Selenbp1, Selenop,
Serp1, Serpina10, Serpina11, Serpina3c, Serpina3m, Serpina3n, Serpind1, Serping1, Sigmar1, Slc19a2, Slc22a18, Slc2a2, Slc37a4, Slc38a3, Slco1a1, Slco2b1, Snrnp25, Spp2, Srd5a1, Srsf5, Stac3, Stard10, Stat2, Stradb, Sult1e1,
Tars1, Tmbim6, Tmem53, Tnfsf12, Trap1, Tsc22d1, Tspan12, Tst, Ttn, Tyrobp, Ube2l6, Ubl4a, Ugdh, Ugp2, Upb1, Uqcc2, Urah, Usp5, Vegfa, Vtn, Wbp1l, Zfp36l1

Gene set: Valproic Acid-235 mg/kg in Water-Rat-Liver-0.25d
